Organism: Homo sapiens
Source: Harmonizome dataset CMAP Signatures of Differentially Expressed Genes for Small Molecules
Set type: small molecule perturbation
Association: gene-small molecule associations by differential expression of gene following small molecule perturbation
Measurement: gene expression by microarray

Increased expression (99):
- SNN (stannin)
- FGL1 (fibrinogen like 1)
- PIGO (phosphatidylinositol glycan anchor biosynthesis class O)
- MUC8 (mucin 8)
- BTD (biotinidase)
- EMC3 (ER membrane protein complex subunit 3)
- KYNU (kynureninase)
- FST (follistatin)
- PLCD1 (phospholipase C delta 1)
- DXO (decapping exoribonuclease)
- ZZEF1 (zinc finger ZZ-type and EF-hand domain containing 1)
- BMP6 (bone morphogenetic protein 6)
- TRPC5 (transient receptor potential cation channel subfamily C member 5)
- CRMP1 (collapsin response mediator protein 1)
- ZNF276 (zinc finger protein 276)
- AMELX (amelogenin X-linked)
- CNMD (chondromodulin)
- MTRF1L (mitochondrial translation release factor 1 like)
- PIERCE1 (piercer of microtubule wall 1)
- IL27RA (interleukin 27 receptor subunit alpha)
- TJAP1 (tight junction associated protein 1)
- FARP2 (FERM, ARH/RhoGEF and pleckstrin domain protein 2)
- PKP3 (plakophilin 3)
- PTK2B (protein tyrosine kinase 2 beta)
- A4GNT (alpha-1,4-N-acetylglucosaminyltransferase)
- CEND1 (cell cycle exit and neuronal differentiation 1)
- PDE4DIP (phosphodiesterase 4D interacting protein)
- EGFR (epidermal growth factor receptor)
- FN1 (fibronectin 1)
- BMP7 (bone morphogenetic protein 7)
- SYBU (syntabulin)
- CAMKK2 (calcium/calmodulin dependent protein kinase kinase 2)
- FAXDC2 (fatty acid hydroxylase domain containing 2)
- PDGFRL (platelet derived growth factor receptor like)
- CD80 (CD80 molecule)
- FLJ11292
- CLDN17 (claudin 17)
- CILP (cartilage intermediate layer protein)
- PDGFB (platelet derived growth factor subunit B)
- TMEM140 (transmembrane protein 140)
- NRCAM (neuronal cell adhesion molecule)
- PTCRA (pre T cell antigen receptor alpha)
- NEK1 (NIMA related kinase 1)
- ZNF518A (zinc finger protein 518A)
- RHOB (ras homolog family member B)
- RRP1B (ribosomal RNA processing 1B)
- GSK3A (glycogen synthase kinase 3 alpha)
- LRRN2 (leucine rich repeat neuronal 2)
- ZNF407 (zinc finger protein 407)
- APOC1 (apolipoprotein C1)
- MSR1 (macrophage scavenger receptor 1)
- C1QTNF1 (C1q and TNF related 1)
- HLA-DRB1 (major histocompatibility complex, class II, DR beta 1)
- MAPK10 (mitogen-activated protein kinase 10)
- MICAL3 (microtubule associated monooxygenase, calponin and LIM domain containing 3)
- COMMD4 (COMM domain containing 4)
- ALDH1B1 (aldehyde dehydrogenase 1 family member B1)
- ALDOB (aldolase, fructose-bisphosphate B)
- LZTS3 (leucine zipper tumor suppressor family member 3)
- POU3F1 (POU class 3 homeobox 1)
- HOXC10 (homeobox C10)
- HTR4 (5-hydroxytryptamine receptor 4)
- IRF4 (interferon regulatory factor 4)
- ANK2 (ankyrin 2)
- SLC1A3 (solute carrier family 1 member 3)
- CNKSR1 (connector enhancer of kinase suppressor of Ras 1)
- CYP2E1 (cytochrome P450 family 2 subfamily E member 1)
- FGF12 (fibroblast growth factor 12)
- KIR2DL1 (killer cell immunoglobulin like receptor, two Ig domains and long cytoplasmic tail 1)
- P4HA2 (prolyl 4-hydroxylase subunit alpha 2)
- CLIC3 (CLIC family member 3)
- ALDH7A1 (aldehyde dehydrogenase 7 family member A1)
- CNR2 (cannabinoid receptor 2)
- HNF1B (HNF1 homeobox B)
- GALR3 (galanin receptor 3)
- NBEA (neurobeachin)
- GABBR2 (gamma-aminobutyric acid type B receptor subunit 2)
- DRD2 (dopamine receptor D2)
- PLA2G3 (phospholipase A2 group III)
- GTPBP1 (GTP binding protein 1)
- CD22 (CD22 molecule)
- TSC2 (TSC complex subunit 2)
- ZC3H7B (zinc finger CCCH-type containing 7B)
- IGHM (immunoglobulin heavy constant mu)
- ITPR2 (inositol 1,4,5-trisphosphate receptor type 2)
- MAGI2 (membrane associated guanylate kinase, WW and PDZ domain containing 2)
- IAPP (islet amyloid polypeptide)
- PVT1 (Pvt1 oncogene)
- CSNK1G1 (casein kinase 1 gamma 1)
- CIITA (class II major histocompatibility complex transactivator)
- GRM6 (glutamate metabotropic receptor 6)
- CCDC181 (coiled-coil domain containing 181)
- HAND2-AS1 (HAND2 antisense RNA 1)
- KRT3 (keratin 3)
- TBC1D30 (TBC1 domain family member 30)
- TEX13A (testis expressed 13A)
- SOX2 (SRY-box transcription factor 2)
- SERHL2 (serine hydrolase like 2)
- ZBTB38 (zinc finger and BTB domain containing 38)

Decreased expression (98):
- RPAP2 (RNA polymerase II associated protein 2)
- LSM14B (LSM family member 14B)
- TNNT1 (troponin T1, slow skeletal type)
- MSANTD2 (Myb/SANT DNA binding domain containing 2)
- RFPL1S (RFPL1 antisense RNA 1)
- TCTA (T cell leukemia translocation altered)
- GPRC5C (G protein-coupled receptor class C group 5 member C)
- KCNMB3 (potassium calcium-activated channel subfamily M regulatory beta subunit 3)
- MGAT4A (alpha-1,3-mannosyl-glycoprotein 4-beta-N-acetylglucosaminyltransferase A)
- SKI (SKI proto-oncogene)
- STK25 (serine/threonine kinase 25)
- LNPEP (leucyl and cystinyl aminopeptidase)
- ZNF747 (zinc finger protein 747)
- LDAF1 (lipid droplet assembly factor 1)
- METTL16 (methyltransferase 16, RNA N6-adenosine)
- LY6E (lymphocyte antigen 6 family member E)
- DYM (dymeclin)
- C5AR1 (complement C5a receptor 1)
- DENND5B (DENN domain containing 5B)
- PWAR5 (Prader Willi/Angelman region RNA 5)
- TESK1 (testis associated actin remodelling kinase 1)
- CNKSR2 (connector enhancer of kinase suppressor of Ras 2)
- ADAM15 (ADAM metallopeptidase domain 15)
- ME3 (malic enzyme 3)
- VCPKMT (valosin containing protein lysine methyltransferase)
- CRISPLD2 (cysteine rich secretory protein LCCL domain containing 2)
- DPY19L2P2 (DPY19L2 pseudogene 2)
- POM121L2 (POM121 transmembrane nucleoporin like 2)
- JMJD4 (jumonji domain containing 4)
- SF3A3 (splicing factor 3a subunit 3)
- ZNF329 (zinc finger protein 329)
- TMEM267 (transmembrane protein 267)
- KCNMB1 (potassium calcium-activated channel subfamily M regulatory beta subunit 1)
- SRD5A3 (steroid 5 alpha-reductase 3)
- FIP1L1 (factor interacting with PAPOLA and CPSF1)
- PPDPF (pancreatic progenitor cell differentiation and proliferation factor)
- CHCHD3 (coiled-coil-helix-coiled-coil-helix domain containing 3)
- PDLIM2 (PDZ and LIM domain 2)
- HLA-DMB (major histocompatibility complex, class II, DM beta)
- EEF2KMT (eukaryotic elongation factor 2 lysine methyltransferase)
- EPHB6 (EPH receptor B6)
- SPINT1 (serine peptidase inhibitor, Kunitz type 1)
- ZNF468 (zinc finger protein 468)
- MYBL1 (MYB proto-oncogene like 1)
- SLC2A6 (solute carrier family 2 member 6)
- RARS1 (arginyl-tRNA synthetase 1)
- ASB13 (ankyrin repeat and SOCS box containing 13)
- ZNF428 (zinc finger protein 428)
- IRAK4 (interleukin 1 receptor associated kinase 4)
- RELB (RELB proto-oncogene, NF-kB subunit)
- ABCC2 (ATP binding cassette subfamily C member 2)
- PIM1 (Pim-1 proto-oncogene, serine/threonine kinase)
- AP4M1 (adaptor related protein complex 4 subunit mu 1)
- GTF2H4 (general transcription factor IIH subunit 4)
- KLHL36 (kelch like family member 36)
- DOCK4 (dedicator of cytokinesis 4)
- SERGEF (secretion regulating guanine nucleotide exchange factor)
- PKD1L1-AS1 (PKD1L1 antisense RNA 1)
- RNF25 (ring finger protein 25)
- DNAJC17 (DnaJ heat shock protein family (Hsp40) member C17)
- SPAG4 (sperm associated antigen 4)
- KIF13B (kinesin family member 13B)
- SMG1 (SMG1 nonsense mediated mRNA decay associated PI3K related kinase)
- TAOK1 (TAO kinase 1)
- PLAG1 (PLAG1 zinc finger)
- CD9 (CD9 molecule)
- ACO1 (aconitase 1)
- PIK3R2 (phosphoinositide-3-kinase regulatory subunit 2)
- ASTE1 (asteroid structure-specific endonuclease 1)
- AOAH (acyloxyacyl hydrolase)
- CINP (cyclin dependent kinase 2 interacting protein)
- KIF17 (kinesin family member 17)
- SCAI (suppressor of cancer cell invasion)
- GALNT12 (polypeptide N-acetylgalactosaminyltransferase 12)
- STX4 (syntaxin 4)
- PGP (phosphoglycolate phosphatase)
- LINC00260 (long independently transcribed non-coding RNA 260)
- MICALL2 (MICAL like 2)
- FUT8 (fucosyltransferase 8)
- PHC1 (polyhomeotic homolog 1)
- TIMM50 (translocase of inner mitochondrial membrane 50)
- MAFB (MAF bZIP transcription factor B)
- SLC3A1 (solute carrier family 3 member 1)
- TNRC6B (trinucleotide repeat containing adaptor 6B)
- NCKAP1L (NCK associated protein 1 like)
- SLC25A28 (solute carrier family 25 member 28)
- AXIN1 (axin 1)
- ZNF665 (zinc finger protein 665)
- RIN1 (Ras and Rab interactor 1)
- APOLD1 (apolipoprotein L domain containing 1)
- ZNF76 (zinc finger protein 76)
- ATG9A (autophagy related 9A)
- FAM204A (family with sequence similarity 204 member A)
- OXR1 (oxidation resistance 1)
- SPRYD7 (SPRY domain containing 7)
- FES (FES proto-oncogene, tyrosine kinase)
- TUBGCP5 (tubulin gamma complex component 5)
- MAP3K8 (mitogen-activated protein kinase kinase kinase 8)

Gene set: eucatropine-2556
